Organism: Homo sapiens
Source: Harmonizome dataset Tahoe Therapeutics Tahoe 100M Perturbation Atlas
Set type: drug perturbation
Association: gene-drug perturbation associations by differential expression of gene following drug perturbation
Measurement: gene expression by RNA-seq

Increased expression (100):
HSP90AA1, EXT1, ZSWIM6, ITGA2, ALCAM, RACK1, SAMD4A, RPL23, EIF1, POTEF, RPS3, DTNA, HSP90AB1, FTL, NPM1, EFNA5, RPS12, ARIH1, RPL9, RPS8, RPL37A, ABL2, RPS17, RPL12, RPLP1,
HIVEP2, MAP1B, RPL37, SQSTM1, MACC1, PGBD5, FBXO32, MYO1E, GOLGB1, RPLP0, TJP1, RPL30, GBE1, APLP2, FNIP1, PABPC1, ATXN1, LOC102724023, NEDD4L, DSPP, CSNK1A1, CD44, PALLD, ABTB2, EEF1D,
INTS6, RPS6, ETV6, RPS19, RAD51B, DCBLD2, ANKRD17, RPLP2, LDHA, ZBTB20, SGMS2, STAT1, SVIL, ENO1, RPL7, VGLL3, OCLN, RPL5, HERC4, PRRC2C, EGR1, SCFD1, RPS29, HSPD1, EEF1G,
HNRNPC, AKAP13, YWHAZ, ANKRD12, ERBIN, FHIT, RPL27, CD55, ARHGEF3, ARHGAP5, WWTR1, BRD2, NSMCE2, RAPGEF2, KIAA1217, ZC3HAV1, ATP2B4, TNFAIP3, RPS14, SIPA1L1, NAV2, HDAC9, RAB7A, EGFR, MYOF

Decreased expression (100):
- ERO1A (endoplasmic reticulum oxidoreductase 1 alpha)
- HSP90B1 (heat shock protein 90 beta family member 1)
- TSC22D2 (TSC22 domain family member 2)
- NDRG1 (N-myc downstream regulated 1)
- GAPDH (glyceraldehyde-3-phosphate dehydrogenase)
- HSPA5 (heat shock protein family A (Hsp70) member 5)
- FN1 (fibronectin 1)
- NPEPPS (aminopeptidase puromycin sensitive)
- RBPJ (recombination signal binding protein for immunoglobulin kappa J region)
- PTMA (prothymosin alpha)
- ASPH (aspartate beta-hydroxylase)
- UBA6 (ubiquitin like modifier activating enzyme 6)
- RNF145 (ring finger protein 145)
- FNDC3B (fibronectin type III domain containing 3B)
- PGK1 (phosphoglycerate kinase 1)
- GPRC5A (G protein-coupled receptor class C group 5 member A)
- TFG (trafficking from ER to golgi regulator)
- MARCHF6 (membrane associated ring-CH-type finger 6)
- KMT2E (lysine methyltransferase 2E (inactive))
- NAMPT (nicotinamide phosphoribosyltransferase)
- TOP1 (DNA topoisomerase I)
- CD2AP (CD2 associated protein)
- ADAM9 (ADAM metallopeptidase domain 9)
- CCNL1 (cyclin L1)
- RBM39 (RNA binding motif protein 39)
- TMEM123 (transmembrane protein 123)
- MAP4K5 (mitogen-activated protein kinase kinase kinase kinase 5)
- UBC (ubiquitin C)
- USP3 (ubiquitin specific peptidase 3)
- FAM3C (FAM3 metabolism regulating signaling molecule C)
- FAM162A (family with sequence similarity 162 member A)
- RAD21 (RAD21 cohesin complex component)
- TOP2A (DNA topoisomerase II alpha)
- KDM3A (lysine demethylase 3A)
- SMURF2 (SMAD specific E3 ubiquitin protein ligase 2)
- ITCH (itchy E3 ubiquitin protein ligase)
- TM4SF1 (transmembrane 4 L six family member 1)
- DYRK1A (dual specificity tyrosine phosphorylation regulated kinase 1A)
- MXD1 (MAX dimerization protein 1)
- FXR1 (FMR1 autosomal homolog 1)
- DHX15 (DEAH-box helicase 15)
- HIF1A (hypoxia inducible factor 1 subunit alpha)
- FAM13A (family with sequence similarity 13 member A)
- GRB10 (growth factor receptor bound protein 10)
- MBOAT2 (membrane bound glycerophospholipid O-acyltransferase 2)
- CDK17 (cyclin dependent kinase 17)
- CTNNB1 (catenin beta 1)
- UBE2D3 (ubiquitin conjugating enzyme E2 D3)
- ZFAND3 (zinc finger AN1-type containing 3)
- KDM5B (lysine demethylase 5B)
- STRN3 (striatin 3)
- ITGB1 (integrin subunit beta 1)
- NUP58 (nucleoporin 58)
- LMO7 (LIM domain 7)
- QKI (QKI, KH domain containing RNA binding)
- PJA2 (praja ring finger ubiquitin ligase 2)
- G0S2 (G0/G1 switch 2)
- SCD (stearoyl-CoA desaturase)
- SLC5A3 (solute carrier family 5 member 3)
- FUT8 (fucosyltransferase 8)
- GARS1 (glycyl-tRNA synthetase 1)
- RAB1A (RAB1A, member RAS oncogene family)
- PRRC1 (proline rich coiled-coil 1)
- WAC (WW domain containing adaptor with coiled-coil)
- ARHGAP29 (Rho GTPase activating protein 29)
- RTN4 (reticulon 4)
- HMGA1 (high mobility group AT-hook 1)
- SLMAP (sarcolemma associated protein)
- PTPN12 (protein tyrosine phosphatase non-receptor type 12)
- SPAG9 (sperm associated antigen 9)
- ACTG1 (actin gamma 1)
- G2E3 (G2/M-phase specific E3 ubiquitin protein ligase)
- KCTD9 (potassium channel tetramerization domain containing 9)
- ERRFI1 (ERBB receptor feedback inhibitor 1)
- TBL1XR1 (TBL1X/Y related 1)
- PARD3 (par-3 family cell polarity regulator)
- S100A10 (S100 calcium binding protein A10)
- CDC73 (cell division cycle 73)
- SSBP2 (single stranded DNA binding protein 2)
- TMEM263 (transmembrane protein 263)
- PDIA3 (protein disulfide isomerase family A member 3)
- TRA2A (transformer 2 alpha homolog)
- WTAP (WT1 associated protein)
- CANX (calnexin)
- ZNF207 (zinc finger protein 207)
- FIP1L1 (factor interacting with PAPOLA and CPSF1)
- COPA (coat protein complex I subunit alpha)
- RIOK3 (RIO kinase 3)
- SLC2A3 (solute carrier family 2 member 3)
- CNOT2 (CCR4-NOT transcription complex subunit 2)
- NDFIP1 (Nedd4 family interacting protein 1)
- OGA (O-GlcNAcase)
- RHEB (Ras homolog, mTORC1 binding)
- GNA13 (G protein subunit alpha 13)
- UGCG (UDP-glucose ceramide glucosyltransferase)
- DSCAM (DS cell adhesion molecule)
- S100A6 (S100 calcium binding protein A6)
- SDC4 (syndecan 4)
- HNRNPD (heterogeneous nuclear ribonucleoprotein D)
- WASF2 (WASP family member 2)

Set: Bentamapimod_NCI-H2347
Bentamapimod perturbation in NCI-H2347 cell line (Tahoe Therapeutics)
